# CPC011 MCF7 24H-clobenpropit dihydrobromide-10.0

Organism: Homo sapiens
Source: Enrichr library LINCS L1000 Chem Pert
Set type: genes differentially expressed after treatment with a drug or compound
Resource: https://clue.io/

Up-regulated or higher (82):
CDK17, BCLAF1, PLEKHM1, OLFML2B, CAND1, ZSCAN12, LILRB3, CHMP1B, ABCB6, GAPDH, CREBL2, DCTN5, DDX17, ARHGEF10, ABHD2, NQO2, SRGN, NPRL3, PHKB, EMC7, ABCA6, NUP42, B3GALT2, MARS1, ANKRA2,
JPT2, RFX1, AKIRIN2-AS1, APRT, CEP104, HLA-DRB6, LINC00574, OXCT1, KLHL21, BAHCC1, RABGAP1L, CDC42, LAMP5, SMARCD2, LAMB4, ABCA5, AAGAB, BRCA1, CCND2, IFNA2, BBS4, DTL, NRG1, OTOF, SQLE,
POLR1C, INHBE, EML3, ATP6V0C, FGF5, ELF5, PNP, C5, CLCNKB, PPARD, L1CAM, PLXDC1, SRC, CDC27, CHRNA4, TMT1A, AKR7A3, SLC26A1, PRPF18, CYLD, CLDN7, H2BC4, TCIM, SOD2, SPINK2,
COL11A1, ZNF443, PIGB, EEF1D, SNTB2, DNAJC22, DYRK2

Down-regulated or lower (116):
- ABCG1 (ATP binding cassette subfamily G member 1)
- ACOX3 (acyl-CoA oxidase 3, pristanoyl)
- ACTB (actin beta)
- ACTG1 (actin gamma 1)
- ADAM5 (ADAM metallopeptidase domain 5 (pseudogene))
- ADAMTS7 (ADAM metallopeptidase with thrombospondin type 1 motif 7)
- AFF1 (ALF transcription elongation factor 1)
- ALDH3B1 (aldehyde dehydrogenase 3 family member B1)
- ALOX5AP (arachidonate 5-lipoxygenase activating protein)
- ANK2 (ankyrin 2)
- ANKRD12 (ankyrin repeat domain 12)
- ARHGAP35 (Rho GTPase activating protein 35)
- ARHGEF18 (Rho/Rac guanine nucleotide exchange factor 18)
- ASB8 (ankyrin repeat and SOCS box containing 8)
- ASF1B (anti-silencing function 1B histone chaperone)
- ASMT (acetylserotonin O-methyltransferase)
- ATN1 (atrophin 1)
- ATP2A3 (ATPase sarcoplasmic/endoplasmic reticulum Ca2+ transporting 3)
- ATP6V0E1 (ATPase H+ transporting V0 subunit e1)
- ATXN10 (ataxin 10)
- AUP1 (AUP1 lipid droplet regulating VLDL assembly factor)
- BCL6 (BCL6 transcription repressor)
- BMP2 (bone morphogenetic protein 2)
- CALCRL (calcitonin receptor like receptor)
- CALU (calumenin)
- CASKIN2 (CASK interacting protein 2)
- CASP10 (caspase 10)
- CCDC15 (coiled-coil domain containing 15)
- CCDC92 (coiled-coil domain containing 92)
- CCL5 (C-C motif chemokine ligand 5)
- CD207 (CD207 molecule)
- CD3G (CD3 gamma subunit of T-cell receptor complex)
- CD4 (CD4 molecule)
- CD7 (CD7 molecule)
- CDK4 (cyclin dependent kinase 4)
- CDKN1A (cyclin dependent kinase inhibitor 1A)
- CEACAM1 (CEA cell adhesion molecule 1)
- CENPM (centromere protein M)
- CEP72 (centrosomal protein 72)
- CES3 (carboxylesterase 3)
- CHEK1 (checkpoint kinase 1)
- CLEC5A (C-type lectin domain containing 5A)
- CLOCK (clock circadian regulator)
- COA1 (cytochrome c oxidase assembly factor 1)
- COMMD4 (COMM domain containing 4)
- COPS7B (COP9 signalosome subunit 7B)
- COPS8 (COP9 signalosome subunit 8)
- CSTF1 (cleavage stimulation factor subunit 1)
- CXCR4 (C-X-C motif chemokine receptor 4)
- CYP4A11 (cytochrome P450 family 4 subfamily A member 11)
- DBR1 (debranching RNA lariats 1)
- DHX9 (DExH-box helicase 9)
- DICER1 (dicer 1, ribonuclease III)
- DNAH17 (dynein axonemal heavy chain 17)
- DNASE2 (deoxyribonuclease 2, lysosomal)
- DOCK6 (dedicator of cytokinesis 6)
- DPM3 (dolichyl-phosphate mannosyltransferase subunit 3, regulatory)
- DUSP3 (dual specificity phosphatase 3)
- DUSP4 (dual specificity phosphatase 4)
- EBP (EBP cholestenol delta-isomerase)
- EDNRB (endothelin receptor type B)
- EEF1D (eukaryotic translation elongation factor 1 delta)
- EHMT1 (euchromatic histone lysine methyltransferase 1)
- ERBB2 (erb-b2 receptor tyrosine kinase 2)
- ERGIC3 (ERGIC and golgi 3)
- FOXN1 (forkhead box N1)
- FUBP1 (far upstream element binding protein 1)
- GAR1 (GAR1 ribonucleoprotein)
- GDNF (glial cell derived neurotrophic factor)
- GFI1B (growth factor independent 1B transcriptional repressor)
- GNG12 (G protein subunit gamma 12)
- GPD2 (glycerol-3-phosphate dehydrogenase 2)
- H4C4 (H4 clustered histone 4)
- HELZ (helicase with zinc finger)
- HYAL4 (hyaluronidase 4)
- IGFBP1 (insulin like growth factor binding protein 1)
- IL22RA1 (interleukin 22 receptor subunit alpha 1)
- IMPDH1 (inosine monophosphate dehydrogenase 1)
- IPO13 (importin 13)
- KAT6A (lysine acetyltransferase 6A)
- KRT31 (keratin 31)
- L1CAM (L1 cell adhesion molecule)
- LAGE3 (L antigen family member 3)
- LRRC41 (leucine rich repeat containing 41)
- LSR (lipolysis stimulated lipoprotein receptor)
- MIIP (migration and invasion inhibitory protein)
- MTCL1 (microtubule crosslinking factor 1)
- MYL9 (myosin light chain 9)
- NALF2 (NALCN channel auxiliary factor 2)
- NPEPL1 (aminopeptidase like 1)
- NR4A3 (nuclear receptor subfamily 4 group A member 3)
- NRSN2 (neurensin 2)
- NUP188 (nucleoporin 188)
- PGGHG (protein-glucosylgalactosylhydroxylysine glucosidase)
- PIN1 (peptidylprolyl cis/trans isomerase, NIMA-interacting 1)
- PIP4K2A (phosphatidylinositol-5-phosphate 4-kinase type 2 alpha)
- PKLR (pyruvate kinase L/R)
- PPIA (peptidylprolyl isomerase A)
- PRB1 (proline rich protein BstNI subfamily 1)
- PRKCI (protein kinase C iota)
- RAB3GAP1 (RAB3 GTPase activating protein catalytic subunit 1)
- RAI14 (retinoic acid induced 14)
- RBM15B (RNA binding motif protein 15B)
- REEP4 (receptor accessory protein 4)
- RETREG2 (reticulophagy regulator family member 2)
- SATB1 (SATB homeobox 1)
- SKIC8 (SKI8 subunit of superkiller complex)
- SKP1 (S-phase kinase associated protein 1)
- SOX11 (SRY-box transcription factor 11)
- TANC2 (tetratricopeptide repeat, ankyrin repeat and coiled-coil containing 2)
- TAOK2 (TAO kinase 2)
- TMCO1 (transmembrane and coiled-coil domains 1)
- TMEM109 (transmembrane protein 109)
- TPD52L2 (TPD52 like 2)
- ZNF132 (zinc finger protein 132)
- ZNF586 (zinc finger protein 586)
